Gene set: 3-Fluorobenzylspiperone
Species: Homo sapiens
Database: Enrichr library LINCS L1000 Chem Pert Consensus Sigs
Set type: genes differentially expressed after treatment with a drug or compound
Resource: https://maayanlab.cloud/sigcom-lincs/#/Download

Up-regulated or higher (236):
TMEM258, MARF1, EIF1, UGDH, EIF4EBP1, CD55, GFPT1, MZB1, TPSB2, TFF1, SEC61A1, CD48, ERP44, BPIFA1, WDR45, NRBF2, QPRT, SLPI, PHGDH, PCK2, CEBPB, LONP1, BHLHE40, TXLNA, XPOT,
IL1A, CDK2AP2, EXOSC8, TMEM268, NUPR1, MB, S100A12, HSPA13, PPIB, ARL1, DNAJC12, MOCOS, CEACAM8, KLK12, WIPI1, NUCB1, ARMCX6, TOM1L1, PAPSS2, BTG1, CHAC1, CCL20, S100P, FKBP11, VEGFA,
SRPRA, PTGS2, ALDH2, SDF2L1, CLCN3, AQP9, SERPINH1, GRB10, SLC38A1, MAP1LC3B, SRPRB, FTH1, ACBD3, TFPI, HSPA6, SLC33A1, ARG2, SEL1L, SIAH2, BAG3, DDIT3, TXNIP, IFRD1, TPBG, XBP1,
HSP90B1, TPSAB1, AGR2, TMEM39A, AGA, MSMO1, GOLT1B, SEC63, CST3, RGS1, PPP2R3C, SPINK1, HERPUD1, ZFAND1, TFG, MIS12, SEL1L3, TSPYL2, ASS1, PSAT1, MANF, LTF, SERF2, LAMTOR3, CSTA,
CCPG1, HAX1, TRIB3, ISCU, MCTP1, LARP6, MTHFD2, CIRBP, ELL2, CTH, GNPDA1, SLC7A1, CBS, MYDGF, PDIA3, CDKN1B, INHBE, LY96, FUT1, IGFBP2, UAP1, LMO4, DNAJC10, HBP1, EAF2,
DNAJC3, DDIT4, ARHGEF2, ZCCHC8, ROBO1, SLC7A5, STC2, GOT1, PRG2, SPCS3, ASNS, COL2A1, EIF2AK3, TSPAN13, TXNDC15, NAXD, HYOU1, HIKESHI, SLC1A5, SSR2, NFIL3, CEBPG, TMEM97, TCN1, SEC24A,
CYB561, RSL24D1, ASCC1, TNFRSF17, LGALS8, IFT20, RAB13, PSAP, CRELD2, SLC31A1, NFE2L1, TFF3, RGS2, PDIA6, DERL2, PDIA4, DNAJB9, PSPH, SLC19A2, CPA3, CLEC2B, ANKRD49, FKBP2, MBNL2, ADGRG6,
TSC22D1, EIF2S2, ALDH1A1, TPD52L2, GTPBP2, WDR41, SRGN, NANS, PIR, SERP1, ARMCX3, SLC11A2, CEMIP, MS4A3, CCDC59, SHMT2, TSC22D3, PYCR1, TERF2IP, SLC7A11, ATF4, SCRG1, JCHAIN, KCNE4, HSPA5,
NEU1, SSR4, OSER1, NOP53, MAGT1, PPP1R15A, FICD, LCN2, FGG, TMEM267, TNNT1, SLC35B1, SLC1A4, TMED5, EIF1B, TMT1A, SLC38A2, ERO1B, SLC3A2, ALG5, SEC24D, CXCL13, ARL4A, ERP29, SERPINB2,
NUCB2, CYP1B1, IL6ST, SEC61B, POU2AF1, BET1, PRDX4, GDF15, SSX1, MLPH, PDIA5

Down-regulated or lower (248):
ABCA1 ABCC3 ACTA2 ACTG2 ACTN1 ACTN4 ADAM19 ADGRL2 AK4 AKAP1 AKAP12 ALDH1A3 ANXA3 ARL4C ASAP1 ASRGL1 ATMIN ATP1B1 AXL BAZ1A BIK C7 CA2 CALD1 CARD10
CAV1 CAV2 CAVIN1 CBX1 CCDC85B CCDC86 CCL2 CCL8 CCN1 CCN2 CCND1 CCND3 CCNF CD9 CDCP1 CDKN1A CEBPA CERK CHSY1 COL10A1 COL1A1 COL4A1 COL4A3 COL6A1 COL7A1
CSGALNACT1 CTPS1 CTSZ CXADR CYP26B1 CYTL1 DEGS1 DIPK1A DKK3 DLC1 DPYSL3 DUSP7 EDN1 EFEMP2 EFHD2 EFNB2 EGR1 EGR2 EGR3 EHD3 EIF1AY ELK3 EPB41L2 EPHA2 EXT1
F2R F2RL1 FABP4 FABP5 FHOD3 FILIP1L FLNA FNBP1 FOSB FRMD4B FSCN1 FZD1 GAS1 GAS2L1 GBP1 GINS1 GJA1 GLIPR1 GLS GOLGA8A GPNMB GREM1 GUCY1A1 HLA-DRB1 HMGB1
HOPX HOXC6 HS3ST3A1 HSP90AA1 HSPA12A ID3 IER3 IFIT1 IGF1R IGLL1 IGSF3 INHBB IRS1 ITGA3 ITGA4 ITGB4 JAG1 JPT1 JUN JUNB KCND3 KCNK1 KIAA0040 KPNA2 KRT19
KRT20 KRT7 KRT8 KTN1 LBH LBR LGALS3BP LIMK2 LIMS1 LOXL2 LSP1 LUM MAB21L2 MAF MAP7D1 MAT2A MATN2 MEIS1 MEIS2 MFHAS1 MGLL MID1 MMD MMP12 MMP7
MTCL1 MXRA5 MXRA7 MYH11 MYL9 MYLK NAAA NACC2 NCAPD3 NEDD9 NFIB NOP56 NPY NREP NTM P2RX5 PALLD PBX3 PCNA PDE4B PDE9A PDLIM4 PDLIM7 PDZRN3 PFKP
PIP PKM PLAT PLIN3 PLN PMEPA1 POSTN PPIF PPP4R1 PRDX2 PTGER2 PXDN RALB RBM8A RGS4 RPS6KA1 RRM2 S100A2 SACS SAMD4A SELENOP SEMA6A SERPINE1 SFN SFRP1
SH3BP4 SIRPA SLC26A2 SLC31A2 SLC6A8 SMAD7 SMS SNTB2 SORBS1 SORL1 SOSTDC1 SPARC SPOCK1 SPON1 SPRY4 SRPX TAGLN TAX1BP3 TCF4 TFDP1 TGM2 TM4SF1 TMEM158 TNC TNFRSF12A
TNFSF10 TOP2A TPI1 TPM1 TPM2 TPM4 TRIB2 TRIM22 TRIM29 TRIP10 TSPYL5 TUBA4A TUBB4B VCAN VCL WNT5A WWTR1 YWHAH YWHAZ ZBTB20 ZMAT3 ZNF185 ZYX
